# CPC006 A375 24H-salermide-120.0

Organism: Homo sapiens
Source: Enrichr library LINCS L1000 Chem Pert
Set type: genes differentially expressed after treatment with a drug or compound
Resource: https://clue.io/

Up-regulated or higher (249):
AASS ABR ACD ADAP1 ADCY2 AFF1 AK2 AKR1B1 ALDH3A1 ALDH7A1 ALG8 ANXA11 AP2S1 APMAP APOOL AQP1 ARHGAP19 ARHGAP28 ARHGAP33 ARHGAP35 ARHGEF3 ARID5B ARL6IP1 ARSD ASB4
ASRGL1 ATOSB ATP1B2 ATP2B1 ATP2B3 ATP5F1D ATP5PF ATXN2L AURKA BATF BCL7C BCLAF1 BRD3OS BSPRY BTF3P11 C11orf71 C1orf116 C1QA C6orf62 CACNG4 CACNG5 CALHM2 CAPN10 CCDC25 CCDC59
CCDC91 CCL25 CCND1 CCND2 CCR9 CD244 CD44 CD80 CDC14B CDC40 CEACAM1 CEP104 CGA CHCHD7 CHD8 CHP2 CLCNKB CLIP1 CLN8 CLTA CMAS CNMD COLQ COPS7B COPS8
COPZ2 CPD CTSS CTSZ CYP51A1 CYSLTR2 CYTH1 DCAF11 DDX28 DGCR11 DICER1 DLG4 DNAH6 DR1 DRD3 DTL DTNA DUSP5 DVL1 DYNC1LI2 DYRK2 DYSF EDA EI24 ELF5
EN1 ENPP1 EPHA3 EPS8 EPS8L1 EZH2 FBXL12 FOXC2 GABRB3 GAL3ST1 GAPDH GGCX GLP2R GPR107 GPR22 GREM2 GSAP GUF1 H2AZ2 H2BC4 HACL2 HAVCR1 HEMK1 HEY1 HIC2
HIPK3 HLA-DRA HLF HNF4G HOMER2 HSP90B1 HSPA13 HSPH1 HUNK HUS1 HYMAI IBTK IGHM IKZF1 IL13RA1 IL16 IL27RA INKA2 IPO7 IRS4 ITGA7 ITGB5 ITGB6 ITGBL1 KCND3
KCNK7 KIF18B KLHL26 KLHL35 KRT10 LAMA1 LAMA2 LAMA4 LAP3 LMX1B LOC100507009 LOXL3 LSM14A LUM MARF1 MARS1 MDH1 MELK MLEC MVB12B NABP1 NEU2 NPBWR2 NPR2 NPRL3
NPTN NR0B1 NR0B2 NR3C1 NR4A3 NREP NSUN6 NUDT21 OAT OCEL1 ODR4 OR10J1 OR7A5 P2RX5 PAGR1 PAX4 PCNA PGGT1B PGR PID1 PIH1D1 PIP PIP4K2A PLCE1 PMP22
PNP PPFIBP2 PPP1CC PRCP PROM1 PSMG1 PTK2B PTMA RAB3GAP1 RAD50 RANBP9 RASL12 RGL2 RGS9 RREB1 SMNDC1 SOS2 ST8SIA3 STUM SYTL2 SZRD1 TAF1A TAX1BP1 TBC1D1 TBC1D13
TCERG1 TCF12 TCF3 TCOF1 TCP10L3 TFCP2 TG TGFB2 TM4SF1 TM9SF1 TMEM156 TXNRD1 UBQLN2 UBTD1 UCP3 UTP14A WASHC3 WSB1 ZNF148 ZNF355P ZNF512B ZNF586 ZZEF1 ZZZ3

Down-regulated or lower (251):
ABCC8, ABCD1, ABCF1, ABCG1, ABL2, ABLIM1, ACAT1, ACOT7, ACTB, ADAM28, ADAMTS2, ADCY2, ADCY3, ADD3, ADGB, ADGRB3, ADM, ADO, AGGF1, AHI1, AHR, AKR7A3, ALX3, AMBN, AMDHD2,
ANKRD10, AOPEP, AP3S2, APP, APPBP2, ARFRP1, ARHGAP25, ARHGAP33, ARHGEF7, ASAP3, ASB1, ASGR2, ASS1, ATAT1, ATF6, ATF7IP, ATG12, ATP2A3, ATP5MG, ATP5MJ, ATP6V1D, ATXN7L1, AUH, BABAM2, BCAT1,
BFAR, BHLHE40, BLCAP, BLMH, BMAL1, BMS1, BPIFA1, BRD4, BRF1, C2, CABP1, CACNA1C, CACNA1I, CACNA1S, CADM4, CALCB, CALM1, CAMK2B, CAMLG, CAMSAP2, CASP3, CASP6, CASP7, CBX8, CCDC28A,
CCDC28B, CCN2, CCNL2, CCNT2, CCT3, CCZ1, CD27, CD320, CD55, CD63, CDH8, CENPM, CEP83, CHEK2, CHL1, CHST3, CISD1, CLXN, CNN3, CNOT4, CNTLN, COG4, COG7, COL10A1, COL11A1,
COL16A1, COL1A1, COL4A6, COL6A2, COMT, COPB2, COQ8A, CPNE1, CPS1, CPSF1, CPSF6, CPT1A, CREBBP, CREBZF, CRYZ, CSH1, CSNK1A1, CSNK1D, CSPG4, CST5, CSTF1, CTDP1, CTDSPL, CTR9, CTSD,
CTSH, CUL4A, CYB5B, CYBB, CYP2A7, CYP2B7P, CYP2C18, CYP2C9, DAP, DAXX, DCAF13, DCAF7, DCAF8, DCN, DDR1, DDX3X, DEPDC5, DHRS2, DHRS9, DIAPH1, DLK2, DMAC2L, DNAJB1, DNAJC1, DNAJC7,
DOT1L, EBP, EDAR, EED, EGFR, EHD1, ELK1, EMP1, ERN1, ETV5, EVA1B, EWSR1, FAM114A2, FAM184A, FBXO11, FBXW12, FCER2, FEV, FH, FHL2, FKBP8, FLOT1, FOXA1, FOXD3, FRMD8,
FRMPD4, FUT9, GAP43, GCAT, GHITM, GHRHR, GINS1, GPER1, GPR18, H2BC8, H3C8, HBB, HECTD3, HGSNAT, HLA-DRB6, HMG20B, HOXD10, HRH4, HROB, HSD17B12, ICAM1, IDH2, IGF2R, JMJD6, KDSR,
KIF14, LINC00574, MAMLD1, MAP4K4, METRN, MSH6, MUC1, MYO10, NGRN, NMT1, NR2E1, NRAS, NTRK2, OXCT1, PCM1, PDLIM1, PHKG2, PIK3R4, PLEKHM1, PLPP1, PNKP, PPID, PTK2, PUF60, RADX,
RFX5, RMC1, RNMT, RPN1, RTN2, RUVBL1, RXYLT1, SCAND1, SCARB1, SCP2, SGCB, SINHCAF, SKIC2, SPR, STAMBP, STAT5B, TFDP1, TMCO1, TNFRSF4, TRIM2, TRMT5, UBE2J1, VCAN, WASHC5, WDTC1,
ZNHIT2
